LJP008 HEPG2 24H-mocetinostat-0.12
Homo sapiens, Enrichr library LINCS L1000 Chem Pert

Set type: genes differentially expressed after treatment with a drug or compound
Resource: https://clue.io/

Up-regulated or higher (63):
ADD3 AKAP12 ANXA2P2 AREG BTG3 CCK CD52 CD9 CDC42 CDCP1 CDKN1A CLDN3 COL1A1 COL3A1 COLEC12 COTL1 CTBP2 CTSB CTTN DDIT4 DNAJC6 DUSP4 DUSP5 FABP7 FGFR1
FHL2 FN1 GBP2 GLDC GMFB GPR137B H1-0 H2AC6 ICAM1 IER3 IGF2BP3 KLF10 KRT18 LAMA3 LRP10 MAPKAPK3 MICAL2 MLLT11 NELL2 NLGN4X PIK3CA PLXNB2 RPS11 RPS6KA1 S100A10
SCG2 SDC4 SERPINE1 SLC26A2 SMAD3 SMARCA1 SPP1 TMEM255A TUBB2B TWF2 XIST ZFP36L1 ZMAT3

Down-regulated or lower (35):
- ABL1 (ABL proto-oncogene 1, non-receptor tyrosine kinase)
- ADI1 (acireductone dioxygenase 1)
- AKAP1 (A-kinase anchoring protein 1)
- ALDH2 (aldehyde dehydrogenase 2 family member)
- AQP5 (aquaporin 5)
- ARPP19 (cAMP regulated phosphoprotein 19)
- ATMIN (ATM interactor)
- AUTS2 (activator of transcription and developmental regulator AUTS2)
- BAG1 (BAG cochaperone 1)
- C2CD5 (C2 calcium dependent domain containing 5)
- CAPN3 (calpain 3)
- CCNA2 (cyclin A2)
- DACH1 (dachshund family transcription factor 1)
- DDX3Y (DEAD-box helicase 3 Y-linked)
- DLK1 (delta like non-canonical Notch ligand 1)
- EIF1AY (eukaryotic translation initiation factor 1A Y-linked)
- ENPP2 (ectonucleotide pyrophosphatase/phosphodiesterase 2)
- FGFR3 (fibroblast growth factor receptor 3)
- FLG (filaggrin)
- HOXA5 (homeobox A5)
- IGL (immunoglobulin lambda locus)
- KDM5D (lysine demethylase 5D)
- KLK11 (kallikrein related peptidase 11)
- MEIS2 (Meis homeobox 2)
- ORM1 (orosomucoid 1)
- OXA1L (OXA1L mitochondrial inner membrane insertase)
- PABPC4 (poly(A) binding protein cytoplasmic 4)
- PDZRN3 (PDZ domain containing ring finger 3)
- PXMP2 (peroxisomal membrane protein 2)
- RPS4Y1 (ribosomal protein S4 Y-linked 1)
- S100P (S100 calcium binding protein P)
- SYNCRIP (synaptotagmin binding cytoplasmic RNA interacting protein)
- TCN1 (transcobalamin 1)
- TP53 (tumor protein p53)
- TTN (titin)
